Gene set: Huntington's disease DOID-12858 mouse GSE9038 sample 717
Species: Mus musculus
Database: Enrichr library Disease Perturbations from GEO
Study: GSE9038
Set type: genes differentially expressed in disease samples or models against controls
Resource: http://www.ncbi.nlm.nih.gov/geo/

Up-regulated or higher (288):
2010315B03Rik, 2310007O11Rik, 3110080E11Rik, 4930570G19Rik, 4931432E15Rik, 8030445P17Rik, 9130022E09, 9330109K16Rik, 9330121K16Rik, A2m, A330076H08Rik, A930017M01Rik, A930035E12RIK, Abca7, Abhd1, Abi3bp, Acap3, Actl6b, Adcy1, Adgre1, Adora1, AI594671, Ak5, Amer3, Ankrd49,
Arl6ip5, Atp2a3, Atp6v0a1, AW555355, B230214O09Rik, BC030308, BC068157, Bcl2l1, Bdnf, Bhlhe22, Brinp2, C1qa, C1qb, C1qc, C1ql3, C330006P03Rik, C4b, C80258, Cacna1g, Calr, Camk1g, Camkk2, Cbln2, Cbln4, Ccdc177,
Cdc37l1, Cdh22, Cdk14, Cds2, Cep19, Chst1, Cisd3, Clstn1, Cmip, Cpne6, Creg2, Crh, Crhbp, Crlf2, Cthrc1, Cyp26b1, Cyp2j9, Cyria, Ddx3y, Dgki, Dlg2, Dlg4, Dlgap2, Dnm1, Dusp4,
E430010N07Rik, Efhd2, Ehmt1, Elfn1, Enc1, Exph5, F2r, Fam81a, Fat3, Fbxw7, Fcrl2, Fezf2, Fgfr3, Fhit, Fhl2, Fnip2, Fscn1, Fxyd6, Fzd2, Gabra5, Galnt9, Gjb6, Gm14288, Gm15527, Gm15663,
Gm19439, GM19550, Gm1976, Gm2192, Gm2897, Gm3373, Gm3892, Gm3893, Gpr162, Gpx6, Grin1, Grk2, Gstp1, Higd1c, Homez, Hsp90b1, Hyou1, Ifit2, Ifitm10, Ift74, Igfbp5, Igfbp6, Igsf21, Il11ra3, Insm1,
Islr2, Jun, Kantr, Kcna5, Kcnab2, Kcnb1, Kcnc2, Kcnh2, Kcnn2, Kctd16, Kiz, Klf15, Klhl42, Kti12, Lhx2, Lingo1, LOC100047957, LOC100505027, LOC552873, Lrp4, Lrrc4b, Lrrc73, Lrrn2, Lsm11, Lsm12,
Ly6a, Mapk4, Mapk8ip3, Marf1, Miso1, Mnmip1, Mrtfa, Mtss2, Mtus2, Neurod2, Neurod6, Npas2, Nptx1, Nptx2, Nptxr, Nr1d1, Nrn1, Nrxn2, Nt5dc3, Numbl, Oaf, Olfml3, Oplah, Paip1, Pamr1,
Pcdh8, Pdp1, Pitpnm2, Plcxd3, Plekhg5, Plpp7, Plppr2, Ccn3, Pmch, Polr1c, Rbp4, Ppp1r16b, Prdm8, Prkar1b, Prkg2, Prss12, Cap1, Psd, Ptgds, Ptprf, Rab39b, Ralyl, Rasl10a, Rbm45, Rgs10,
Rgs17, Rgs8, Rin2, Cck, Rlbp1, Rnf152, Rpl31, Rprm, Rsph9, Rspo2, Rtkn, Rtn1, Rtn4r, Rtn4rl1, Cabp1, Sack1d, Samd14, Schip1, Scn1b, Scn4b, Scrt1, Sec23ip, Sema5b, Sez6l, Sgk1,
Spp1, Shox2, Sirpa, Skp1, Slc12a5, Slc17a6, Slc17a7, Slc30a3, Slc7a4, Smad4, Smg7, Snapc1, Snx24, Sorcs3, Sowahb, Sstr2, Stac2, Stk25, Stx1a, Stxbp1, Sult1a1, Syt12, Syt17, Tacc1, Tafa1,
Tafa2, Tanc1, Tgfb3, Timp2, Tlcd3b, Tmem132a, Tmem237, Tmem242, Tmem59l, Trim66, Trp53i11, Trpv2, Tspyl5, Ttbk1, Ttr, Tuba8, Ubc, Unc13a, Unc5d, Unk, Uty, Vamp2, Vgf, Vip, Vxn,
Wipf3, Xaf1, Yod1, Zbtb16, Zbtb35, Zfp141, Zfp180, Zfp58, Zfp777, Zfp939, Zfp941, Zfp960, Zmat4

Down-regulated or lower (312):
Fam241a, Elovl7, Cep83os, Rab3b, BC023202, AI956758, Slco1a4, Cyp2d22, Nr2e1, Cyp46a1, Cd59a, Dlx1, Fbxl18, Sorcs1, Tcaim, Zfp612, Catspere2, Lhx8, A330033J07Rik, Ydjc, Cntnap2, Kat8, Tnnt1, Map1b, Adamtsl4,
Eogt, Dap3, Atp23, Jakmip1, Max, Klk6, Slc30a10, Nbl1, Ints11, Sdr39u1, Tjap1, Ssh3, Pnp2, 3110039M20Rik, Asic4, Cav1, Alg3, Fam117a, Chka, Tmem68, Angptl6, As3mt, Rgl1, Gpr176, 2810427A07Rik,
Cntln, Lpcat4, Amy1, Akap1, P2ry13, Cep57, 9330118A15Rik, A830021K08Rik, 5830417I10Rik, Pam, Pnp, Mpeg1, Tmem117, 1600020E01Rik, Aspa, Phgdh, Dmkn, Spen, Rbm3, Prr18, Casq2, Stk32a, 2310058N22Rik, Adss1, Coch,
Mtm1, Cygb, Atraid, Slc4a4, Gm4354, Noa1, Entpd3, Elovl1, Lrrc20, Ano4, Chic1, Syngr2, Banp, Slc40a1, Sncb, LOC100505088, Mamdc2, Cops6, Tmem63a, Usp21, Srd5a1, Pou3f1, Cfp, Zfp335, Tmem250,
Notch1, Dusp6, Sp4, Nr4a1, Cdhr1, S100a6, Serpinb1a, Pros1, Tmem132d, Gm6756, Gnb4, Sbsn, Bkgd, Dach1, Commd1, Nudt1, Pcdhb3, Zfta, Plxdc1, Phtf1, Nicol1, Arc, Fam229b, Tmem192, Ptges2,
Sertad4b, Tmem267, Focad, Gxylt1, Gask1b, Lsm2, Itgam, Sox2ot, Spryd4, Zfp386, Per1, Gm4988, Lmo2, Serpina9, Gm14434, Man1b1, Tchp, Lbr, Rpgr, Micall1, Sytl2, Erdr1x, C030007I01Rik, Agpat1, Rflnb,
Gm14419, Pcolce2, Nr2f6, Swt1, Thbd, Neto2, Gkn3, Cdc42ep2, Ednrb, Gatm, Rnd3, Mgp, BC030500, Micu2, Cldn5, Rras, Nkx2-2, Slc35d3, B230303A05Rik, Fam181b, Cwc22, Paqr6, B9d2, Syndig1l, Slc7a10,
Trim59, Zc3h11a, Pisd-ps3, Tmem14c, Plxnd1, Tbl1x, Carns1, BC005561, Angel1, Dancr, Shisal1, Chd4, Man2b2, Med20, Yipf4, S1pr1, Nup37, Them6, Rnf149, Pelo, Maoa, A530079E22Rik, Gm14399, Zdhhc4, St18,
Slain1, Arglu1, Cnnm1, Ttc4, Vwa1, Stk10, S1pr5, AI314604, Cirbp, Lrrc7, 4930578G10Rik, Fam163a, Tmem234, Fbxo32, Rarb, Trim13, Doc2b, Ido1, Ccnyl1, Jkamp, Fam107a, Txndc16, Il33, Baiap3, Gas5,
Dab2ip, AW047730, Dlx5, Maz, Ache, Kcnh1, Arf5, Eml2, Trpt1, 1110006E14RIK, Galnt13, Ift20, Tpd52l1, Tagap1, Hexd, Pdlim2, Dazl, Cnpy4, 9230108I15Rik, Tdrp, Kctd16, Tmem51, Pisd-ps1, Khsrp, Dhcr7,
Gucy1a1, Tiparp, Matn2, Prom1, Padi2, Fam220a, Ssbp4, Smg1, Snhg14, Ets1, Myl9, Rnu7, Cerox1, Med12, Prkd1, Stx3, Rad52, Plaat3, Arsg, Ctxn3, Guf1, Hyi, Xrcc3, Tspan4, Rbm5,
Ago2, Xist, Naf1, Malsu1, Morn2, Rell1, AI195381, Minar2, Slc10a4-ps, Kcnk2, Plek, Pde1b, Dnajb14, Apln, Nudt19, Mad2l1, Ethe1, Actn2, Lin7b, Tle1, Gprin3, Mbd2, Nucb2, Fbxl6, Ccdc120,
Stk26, Sec14l5, P4ha1, Clk1, Coro1b, Bltp2, Golm1, Trim17, Pcdhb7, Dlx2, 9530056K15Rik, Flnb
